# TXNL4B

Organism: Homo sapiens
Source: CM4AI KOLF21J CRISPRi Gene Perturbation Atlas, Harmonizome

Up-regulated genes (265):
SIT1, SIN3A, GRM2, TUBB, CALR3, IRX1, SPEF1, GRAPL, NPIPA7, ATP4A, HCN4, MEX3B, TLR3, F8A1, HLA-DQB1, SLC6A13, ISM2, OSBPL7, ATG7, BAIAP3, VSTM2L, CDKN1A, KLF4, CNPY3, PSMD7,
MAGED4, TNFRSF1B, CDT1, JSRP1, CD99L2, NFKBIE, CPLANE2, PRMT1, CDAN1, DNPH1, H4C2, UAP1L1, EMG1, TRIM47, VILL, NTNG2, PPIH, B3GALNT1, RANBP1, RBM20, H2BC12, REM2, FMO2, TCERG1, GBA3,
CYP4F12, RIN1, ANO2, EPHA3, RLN1, PPP1R42, HRK, AGPAT1, TCP11, GBA1, PCDHB12, PHF10, ZCWPW1, GPR3, RBM8A, SLC2A7, PRAM1, LYSMD2, GFRA3, PLCD4, PCSK2, SKIL, DDX52, PKD1L1, SYNC,
RIPOR1, FAM194C, RPL23A, WFDC8, MINDY1, ATP5PF, NYX, C1orf202, PF4, YBEY, TRMT10C, MAMDC4, AFF2, DOC2B, CDKL3, WDR88, CIMAP3, PRKCH, PAQR9, TIGD3, RBL1, H4C11, NOP2, TBCA, TMEM145,
CBARP, RNF115, CD36, HLA-A, NCR1, MCM9, FLACC1, KISS1R, GSTT2B, AMY1A, APOL6, RASGEF1C, LRRC14, BEX3, DNAJC5G, NWD2, TMEM154, GDF3, ARHGAP30, TNFAIP3, GDPGP1, CCDC198, DAW1, ILDR1, PDCD2,
KRTDAP, FAM167A, DGAT2L6, MECOM, TSHR, ATXN7L2, ZNF688, LBP, NXT1, LPO, SEPTIN12, STMND1, C7orf25, H4C8, CD226, WDR45, CTDSP1, PDGFC, LINGO3, BRD7, SMIM29, STX1A, EEF1AKMT3, FSD2, FTH1,
CAMK2A, DCDC2, KLHDC1, SARS1, HP1BP3, ADRA1D, NUDT18, IST1, CEP170, EFNB1, CLPSL2, CENPV, PIK3IP1, COLEC10, ARG1, COX4I1, PSMB6, XBP1, SNRPA, CCDC120, PLCZ1, SIGLEC15, RHBG, CCDC177, AOC3,
DCTN5, TMEM215, MAD1L1, LHFPL7, MRO, ARC, PROX1, NPIPA5, TLE2, RIBC2, GPR26, CDKN2A, SPAG8, PTGDS, DDX49, NOXO1, TMPRSS5, MAN2A2, SEL1L2, LAMB3, SMKR1, CYB561D1, KLF5, LRRTM1, A1CF,
LAG3, SAMD14, ALAS2, FLRT3, CCT6A, ZBTB41, DISP2, PSORS1C1, MFSD6L, RPL11, LSMEM1, SERPIND1, IL15RA, CD247, H2AC7, TDRD7, SHISA4, AQP3, TPPP2, NAP1L4, OR56A1, AKR1E2, PSMA4, MYOT, CCDC68,
DCLRE1B, CYP26A1, LEKR1, SLC9B1, DORIP1, BGLAP, SHISA8, ALS2CL, CD48, ADGRG3, PPP1R3E, MICALL2, ACBD5, THEMIS, TMPRSS6, ETNPPL, PER1, NALCN, WFDC10B, MYL7, TG, ZNF691, SUSD2, ACP3, SMC1B,
RAMP1, FKBP2, MSANTD1, H2BW1, PIGH, CISH, NKX3-1, SOX8, RPS23, TERT, ZBTB32, NLRC3, ANKRD39, MRLN, PFN1
